Organism: Homo sapiens
Source: DSigDB
Evidence: expression signature from Connectivity Map microarrays

Down in MCF7 cells (497):
TPTE, SPATA2, STARD7, EIF4A2, SPTAN1, LOC101060181, GABPB1-IT1, CRKL, N4BP2L2, ZBTB10, PLK2, TBCC, TTF1, CYREN, ZNF85, ZFP36L2, RGPD8, RSBN1, TMEM186, ZCCHC8, ZFP64, TYW2, KLF10, TBPL1, FOXC1,
NCK1, NCALD, TTK, CNOT2, CDKN2C, MYC, RPL17, TIPARP, CEP350, CDCA4, BRINP3, DUSP1, ZNF267, RCL1, POP1, RANBP6, CFDP1, ELF2, SRSF7, ZNF146, RND3, NAA16, HES1, FZD5, SNORD19B,
H1-4, TBC1D30, TRAF3IP2, ZBTB5, DMTF1, ELF1, BORA, TSEN2, SON, RIOX1, CCNE2, WEE1, MPHOSPH10, SETD1B, JUNB, ANKRD12, SETX, UTP14C, BMPR1A, TMEM11, RNFT1, NDC80, LGR4, NR2F2, ZNF587,
NBPF14, MSL2, TOB1, CTC-338M12.4, PPP1R10, HSF2, SNORD58A, MGA, MAPKAPK5-AS1, SLC25A16, SERTAD3, NRBF2, SNORD58C, SNORA81, RNF103, RBM15, SETD5, RABGGTB, EIF4A1, FBXL5, ZNF107, ID2, RAB20, METTL13, TGS1,
ZMYM1, AMOTL2, CENPA, POLG2, NGDN, TTC17, EFNA1, SNORD58B, NBPF12, CCNT2, DBF4, NBPF11, NKAPD1, ZNF45, RBM5, FBXO34, MACIR, CUL5, SPRED2, TRMO, RNF113A, DKK1, BAMBI, NOTCH2NLA, NPIPB5,
BRWD1, FBXO5, OSER1, MIR1257, SNORD10, USPL1, PDE4DIP, FADD, CDT1, ZNF394, RRP8, RAP1GAP2, RNF139, IMP3, ASXL1, DOLK, NBPF15, CCNL1, ZBTB1, RGPD5, PIK3R1, LCMT2, KBTBD2, ZNF518A, ERCC6L,
PIKFYVE, ZSCAN32, RACK1, JUN, FEM1B, DNAJB1, AGGF1, TFIP11, BRIP1, CDKN1B, SNORA21, POLR1C, JARID2, OSR2, CASP8AP2, TGIF1, TAF5, MLH3, EIF5, MGAT2, AMIGO2, RIOK2, TFAP2A, RPL37A, DDIT4,
PDS5B, LEMD3, LOC100272216, PRDM2, MAT2A, HSPA1B, TRIM33, FOXJ3, CEBPB, IER5, PER2, PCGF1, ARMCX1, SLC38A2, IFRD1, ARHGEF7, DDX17, TMEM131L, LIPT1, RBM4, HOXA5, NUP153, C1orf174, RARA, KIAA0232,
MEIS1, LOC100505991, SLC61A1, RPL17-C18orf32, ZDHHC17, CLK4, ZC3H4, GPATCH1, MSX2, ZBTB3, RDH14, CDC25A, E2F6, NUP98, MED17, LRIF1, DNAJA1, KNOP1, EIF4ENIF1, ZC3H7B, HILPDA, MED23, ZNF12, PLEKHF2, DYRK1A,
PARP2, PALB2, ZBED5, PRR15L, ARHGAP12, SGF29, ZNF623, MCL1, SLC19A2, CROCCP2, SNORA63, ZNF232, RBM25, METTL18, HNRNPL, RAD54B, NPIPB4, TMEM187, VAV3, NAP1L2, GTF2H2B, TMOD1, ZNF473, PLK4, ZNF84,
IRX5, DDX28, CLK1, ZNF322, WDR5B, TXNIP, ID3, SERTAD2, HNRNPA1, STC2, RBM48, PNRC2, CNOT4, ISG20L2, TUBD1, CDK17, RBM39, SNORD2, PAXBP1, GOLPH3L, RNF41, CHST15, PUM2, EXOSC4, GIN1,
SLF2, TEFM, TNFRSF1A, SHROOM2, IRS1, BACH1, NT5C1B-RDH14, RHOB, TAF7, HSPBAP1, ZSCAN16, KLF6, GRHL2, GUSBP3, EIF2AK3, INTS5, MED18, HJURP, ZNF3, ACKR3, SIAH1, PCBP2, SLC35F6, DIDO1, MED13L,
MAD2L1BP, OXSM, ZFAND5, ZMYND8, GEMIN4, RGPD3, FOXA1, TSTD2, LOC100653061, SPDYE2, SAXO6, IER3, GIGYF2, POLD3, PPP1R3D, ENTPD1-AS1, SNORD45C, RGPD6, HDHD3, STARD13, MTF2, UBC, NFIL3, CCNF, ANKMY2,
ARMCX5, CENPE, POLQ, NBPF9, MAGI1, NFKBIA, FKBPL, HNRNPD, ZCCHC2, RPP38, TMEM39A, ARID4B, MRFAP1L1, BLM, KANSL2, ALAS1, ZBED8, LOC613037, GATA3, ZNF14, EGR3, TCF7L2, RPL10, TBC1D3P1-DHX40P1, KLHL9,
ZMYM2, KLF4, GNL3, PHLDA1, CITED2, NBPF7P, PLAGL2, PGRMC2, SPATA2L, FBXO9, ACVR1B, BCL10, NPIPB3, ZBTB24, ZNF443, RSRP1, SEMA4C, INTS6, HSPA1A, FASTKD5, ZNF587B, ARID5B, ID2B, PRP4K, ANKRD49,
ZNF200, NPAT, PHF3, KIF15, ZFP36L1, ZNF26, WAPL, ZNF217, MIR1248, CDR2, ZNF7, ASTE1, JADE2, NXT1, RNF14, PIGC, JMJD1C, SNRK, CHD1, PEX14, ENC1, GOLGA4, DTL, RESF1, VEZF1,
BCL3, GUSBP9, TRA2A, EFNA4, TAF1D, SNORA70, SNORD14D, RPL23, TLK1, SLC5A3, NPIPB11, ZNF165, ZNF273, RBM4B, GCC1, CDK7, PUM1, RLF, NRIP1, JRKL, NACA, STIL, IER2, HMGXB4, H1-3,
DNAAF2, F2RL1, LOC100996724, SF1, SIRT1, LARP4B, TBCCD1, XBP1, RBM12B, ZNF266, TRIB3, TRIB1, RBM7, ADNP, SEC24B, SNORD96A, ZFP36, COIL, CSTF1, COX20, AHCTF1, ARF6, ZNF184, ANKRD11, SNORA4,
RGPD4, ATF4, ZNF274, ADNP2, TAF4, SNRNP35, BANP, LDLR, FANCF, ZNF44, TRIM13, FJX1, NBPF10, TSC22D1, ZNF764, SMAD7, CNOT8, MAP4K3, SNORA48, ADO, NBPF8, ZSCAN9, SNORD95, NET1, LOC100996761,
REV1, MSH6, TSC22D2, SNORA67, PDCD6, CLK2, RIF1, MED7, PELO, CANT1, HAUS3, SNORD45B, ZNF140, E2F8, HPS6, TRIM32, SNORD14C, BTAF1, HSPA8, SNORD45A, CREBZF, BAG5

Up in MCF7 cells (12):
- ACTA2 (actin alpha 2, smooth muscle)
- ATF3 (activating transcription factor 3)
- CXCR4 (C-X-C motif chemokine receptor 4)
- GADD45A (growth arrest and DNA damage inducible alpha)
- GLS (glutaminase)
- HLA-E (major histocompatibility complex, class I, E)
- IFI27 (interferon alpha inducible protein 27)
- IFI6 (interferon alpha inducible protein 6)
- LOXL2 (lysyl oxidase like 2)
- PMAIP1 (phorbol-12-myristate-13-acetate-induced protein 1)
- RGCC (regulator of cell cycle)
- SOX9 (SRY-box transcription factor 9)

Down in PC3 cells (463):
ABRAXAS2, ACVR1B, ADAMTS1, ADPRM, ADRB2, AGAP11, AGAP4, AGAP6, AGAP7P, ALAS1, ALMS1, AMOTL2, ANKRD10-IT1, ANKRD12, ANKRD49, ARHGEF3, ARHGEF7, ARID4A, ARID4B, ARID5B, ASAP1-IT1, ASPH, ATAD2B, ATM, ATXN1,
ATXN7L3B, B3GNT2, B4GALT5, BACH1, BAG5, BANP, BAZ2B, BCL2L1, BCL6, BCOR, BHLHE40, BMS1P1, BORA, BRD2, BRF2, BRIP1, CAPRIN2, CASP8AP2, CBR3, CCN1, CCN2, CCNA2, CCNE2, CCNG2, CCNL1,
CCNL2, CD44, CDC42EP2, CDC7, CDK7, CDKN1B, CEBPB, CENPC, CEP85, CHMP1B, CLDN4, CLK1, CLK2, CLK4, CLP1, CNOT4, CNOT8, COIL, COX20, CREBZF, CROCCP2, CSTF1, CTC-338M12.4, CUL5, CXCL1,
DBF4, DCAF7, DCUN1D4, DDIT4, DDX17, DHRS2, DIDO1, DLG1, DLG5, DNAJB1, DNAJB4, DNAJB9, DOLK, DTL, DUSP1, DUSP4, DUSP6, DYRK1A, E2F6, EIF2AK3, EIF4A1, EIF4ENIF1, ELF2, EML4, ENC1,
ERCC6L, F2RL1, FASTKD5, FBXL5, FBXO34, FBXO5, FEM1C, FKBPL, FNBP4, FOSL1, FOXA2, FOXC1, FZD5, FZD8, GCC1, GIGYF2, GJC1, GOLGA4, GOLGA8A, GOLGA8B, GOLGA8IP, GOLGA8O, GPR87, GSPT2, GTF2E1,
H2BC21, H4C1, H4C11, H4C12, H4C13, H4C14, H4C15, H4C16, H4C2, H4C3, H4C4, H4C5, H4C6, H4C8, H4C9, HAS2, HAUS3, HES1, HEXIM1, HEY1, HILPDA, HJURP, HMBOX1, HMGA2, HMGCR,
HMGXB4, HNRNPA1, HOXA10, HOXA10-HOXA9, HOXA11, HOXA5, HOXA9, HSF2, HSPA1A, HSPA1B, HSPA2, HSPA8, ID1, ID2, ID2B, ID3, IER2, IER3, IER5, IFIT5, IFNGR1, IMP3, INTS5, INTS6, IP6K2,
IRS2, JAG1, JARID2, JMJD1C, JRK, JRKL, JUN, KANSL2, KBTBD4, KDM5B, KDM6A, KIAA0232, KLF10, KLF4, KLF5, KLF6, KLHDC10, KLHL20, KLHL26, KLHL9, KMT5B, LARP4B, LCMT2, LDLR, LEMD3,
LIF, LIMD1, LIPT1, LOC100272216, LOC100505991, LOC101060181, LOC101060581, LOC613037, LPAR6, MACIR, MAD2L1BP, MAFF, MARCHF7, MARCKS, MAT2A, MCL1, MED17, MED18, MED6, MED7, MGA, MID1, MID1IP1, MIR196B, MPHOSPH10,
MRFAP1L1, MSL2, MTCL2, MTERF1, MTF2, MYC, MZT2B, N4BP2L2, NACA, NBPF1, NBPF10, NBPF11, NBPF12, NBPF14, NBPF15, NBPF7P, NBPF8, NBPF9, NCK1, NCOA3, NEDD9, NFAT5, NFIL3, NFKBIA, NFYA,
NGDN, NGLY1, NKAPD1, NOSIP, NOTCH2NLA, NPAT, NPIPB11, NPIPB3, NPIPB4, NPIPB5, NR2F2, NSUN3, NUP153, OBI1, OGT, OSER1, OXSM, PAXBP1, PCBP2, PCGF1, PDCD6, PELO, PEX12, PGAP1, PHLDA1,
PIGC, PLEKHF2, PLK2, PLK4, POGZ, POLG2, POLQ, PPFIBP1, PPM1D, PPP1R10, PPP1R3D, PPP4R3A, PRDM2, PRP4K, PRPF39, PSME4, PTGER4, PTPMT1, PTPRO, PUM1, PUM2, RAB20, RABGGTB, RAD54B, RANBP6,
RBM12B, RBM15, RBM25, RBM4, RBM48, RBM4B, RBM5, RBM7, RCHY1, RGPD3, RGPD4, RGPD5, RGPD6, RGPD8, RGS2, RIOK3, RIOX1, RIPK4, RLF, RND3, RNF113A, RPL10, RPL37A, RPP38, RPUSD2,
RSBN1, RSRP1, RUFY3, S100PBP, SAXO6, SCAMP1, SCNM1, SERTAD2, SERTAD3, SETD1B, SETX, SF1, SFPQ, SGPP1, SIAH1, SLC19A2, SLC25A16, SLC38A2, SLF2, SMC4, SMG8, SNAI2, SNAP23, SNIP1, SNORA48,
SNORA67, SNORA70, SNORD10, SNORD14C, SNORD14D, SNORD45A, SNORD45B, SNORD45C, SNRK, SON, SPRED2, SPRY1, SPRY2, SPRY4, SRSF7, SS18, SS18L1, STARD13, SUSD6, TAF1D, TAF7, TBCC, TBCCD1, TCF7L2, TEFM,
TFAP2A, TGIF1, TIPARP, TLK2, TMEM168, TNFAIP8L2-SCNM1, TOGARAM1, TRA2A, TRAPPC10, TRAPPC2, TRIB1, TRIB2, TRIM13, TRIM2, TRIM32, TRIM38, TRIM52, TSC22D1, TTC17, TTF1, TTI2, TUG1, TXNIP, TYW2, UBC,
UBE2G2, UBE2H, UBXN7, USPL1, UTP14C, VEGFA, WDCP, WDR5B, ZBED5, ZBTB1, ZBTB24, ZBTB44, ZBTB5, ZC3H4, ZEB1, ZFAND5, ZFC3H1, ZFP36L1, ZFP36L2, ZFP64, ZKSCAN4, ZNF12, ZNF124, ZNF134, ZNF136,
ZNF14, ZNF16, ZNF160, ZNF175, ZNF184, ZNF195, ZNF200, ZNF211, ZNF217, ZNF24, ZNF248, ZNF273, ZNF281, ZNF292, ZNF3, ZNF322, ZNF329, ZNF331, ZNF419, ZNF432, ZNF44, ZNF443, ZNF45, ZNF451, ZNF473,
ZNF551, ZNF574, ZNF586, ZNF587B, ZNF654, ZNF665, ZNF696, ZNF7, ZNF721, ZNF85, ZSCAN16, ZSCAN32, ZSCAN9

Up in PC3 cells (7):
CXCL5, CXCL6, DPYSL4, EFEMP1, IGFBP3, NPEPPS, SERPINE1

Compound: mitoxantrone
